CPC006 SNUC4 6H-cot-10b-44.4
Homo sapiens, Enrichr library LINCS L1000 Chem Pert

Set type: genes differentially expressed after treatment with a drug or compound
Resource: https://clue.io/

Up-regulated or higher (57):
ADGRE5, ADRB3, ARFIP1, ASAP2, ATOSB, ATXN10, C11orf71, CALCRL, CBLB, CCDC59, CCL25, CCND2, CD44, CLCNKB, CLTA, CMAS, CNOT6, COPS7B, COPS8, CRIPT, CYP51A1, DCAF11, DICER1, DRD1, DYRK2,
EAF2, EDA, EGLN2, EI24, FGA, HSPA13, HSPB7, HUNK, INO80B, ITGA4, ITIH3, ITIH4, KCNK15, NALF2, NEU2, NOL7, NR0B1, NR0B2, NR3C1, NSUN6, PCCB, PHKB, PIGF, PRCP, SHTN1,
SYNRG, TBP, TGM2, TMEM97, TRIM13, TSKU, UBQLN2

Down-regulated or lower (83):
ACAA1, ACTL7A, ADAMTS7, AGGF1, AHNAK, AK2, AKR7A2, ALDH6A1, AP3S2, APEH, ARHGAP19, ARHGAP22, ARL6IP4, ARPC2, ASGR1, ATF4, ATP2A3, ATXN7L1, BABAM2, BAIAP2, BATF, BGN, BLNK, BLOC1S1, BMP7,
CA12, CA4, CACNB1, CALU, CCL19, CD320, CD84, CD86, CD8A, CHST3, CLN5, CNPPD1, COIL, COPB2, CORO1A, CTBP2, CTRB2, CYP3A43, DDX19A, DSG2, EGFR, EHD1, EIF4A1, ENO1, FOS,
FOXG1, GNAS, GNG11, GYG2, HADHB, HDAC6, HESX1, HNRNPH2, IFNA2, IFT122, KDELR2, MAU2, P4HTM, PAPPA2, PIN1, PPIB, RECK, RUVBL1, SGCB, SMNDC1, SPINK2, TUBB6, VIPAS39, ZNF586, ZNF783,
ZNF787, ZNF79, ZNF862, ZNHIT2, ZNHIT3, ZNHIT6, ZSCAN2, ZSCAN5A
